# Cyclosporin A_NCI-H596

Organism: Homo sapiens
Source: Harmonizome dataset Tahoe Therapeutics Tahoe 100M Perturbation Atlas
Set type: drug perturbation
Association: gene-drug perturbation associations by differential expression of gene following drug perturbation
Measurement: gene expression by RNA-seq

Cyclosporin A perturbation in NCI-H596 cell line (Tahoe Therapeutics)

Increased expression (94):
FN1, GPC6, ATP13A3, CAMTA1, AGAP1, HSP90B1, EEF2, ERBIN, ZFAND3, GOLGA4, ACTG1, MKLN1, SPAG9, YWHAZ, HNRNPU, HDLBP, CTBP2, MGAT5, NPM1, DSCAM, TXNRD1, RPL26, NCOR1, HSPA5, RBM39,
KDM6A, GBE1, HSP90AB1, PRRC2C, DNAJC5, ECPAS, GNAS, PTK2, RPL35A, RABGEF1, ZNF292, LOC112694756, ELF2, FLNB, STC1, PTPRM, RORA, NIPBL, CTNNA1, RBPJ, ASCC3, OGA, RAB1A, MACF1, CXCL8,
RPL7, HNRNPC, NAP1L1, RPS19, PNISR, ZSWIM6, RPLP1, CALR, TPI1, ATP2B1, RTN4, UBA6, P4HA1, PDE8A, HLA-B, SPRED1, EZR, BRWD1, RBM33, RPL23, EFNA5, HELZ, PLCB1, ROBO1, SRRM2,
RPL9, ESYT2, KMT2E, MYH9, MAP4K4, RAB6A, PABPC1, ZEB1, ANKRD11, PDLIM5, KCNMA1, CD55, RPLP2, SERPINE1, PRKCA, CANX, HOOK2, TMSB10, MKI67

Decreased expression (100):
GAPDH EGFR MT2A HMGA2 GPRC5A MYO1E TPM4 MYO6 LDHA TPT1 PSD3 RPS8 TRIO PDE10A NAV2 PIAS1 IGFBP3 COL5A1 CDH13 PLOD2 SLC25A37 ANXA2 RUNX1 NFAT5 HDAC9
SAMD4A RPS3 ERC2 WSB1 ERO1A SLTM MYOF RPL12 RPS12 TBC1D22A RPL34 SPTBN1 PTMA PKM KMT2C CALM2 DST RPS23 SMYD3 PITPNC1 GFPT1 N4BP2L2 IGF2 PARD3 NDRG1
GNPDA1 USP34 RPS6 ASPH MAP4 ENO1 MORF4L2 FTL POTEF B2M RPL37A ITGB1 PHLDA1 PDE4D RPS25 ARRDC3 YBX3 LRRFIP1 IGF2BP2 FMNL2 NAMPT CUL3 MCL1 UBE2D3 RAB2A
UVRAG LAMB3 RAB7A HSP90AA1 KTN1 IMMP2L COPA TNRC6B PCBP2 RPL31 EIF1 FAM13A FNDC3B DIAPH2 SIPA1L3 VIM VCL BNIP3L ABCA1 ELL2 RPL19 SBF2 SRPK2 MED13L CD44
